Daidzin_A-427
Homo sapiens, Harmonizome dataset Tahoe Therapeutics Tahoe 100M Perturbation Atlas

Daidzin perturbation in A-427 cell line (Tahoe Therapeutics)

Set type: drug perturbation
Association: gene-drug perturbation associations by differential expression of gene following drug perturbation
Measurement: gene expression by RNA-seq

Increased expression (100):
- NLGN1 (neuroligin 1)
- HSP90AA1 (heat shock protein 90 alpha family class A member 1)
- SCD (stearoyl-CoA desaturase)
- MKI67 (marker of proliferation Ki-67)
- HSP90AB1 (heat shock protein 90 alpha family class B member 1)
- EEF1A1 (eukaryotic translation elongation factor 1 alpha 1)
- PTMA (prothymosin alpha)
- OLR1 (oxidized low density lipoprotein receptor 1)
- SMC4 (structural maintenance of chromosomes 4)
- EIF4B (eukaryotic translation initiation factor 4B)
- TPI1 (triosephosphate isomerase 1)
- ROBO2 (roundabout guidance receptor 2)
- RRM2 (ribonucleotide reductase regulatory subunit M2)
- ACTG1 (actin gamma 1)
- ANXA1 (annexin A1)
- CENPF (centromere protein F)
- TOP2A (DNA topoisomerase II alpha)
- PITPNC1 (phosphatidylinositol transfer protein cytoplasmic 1)
- ERO1A (endoplasmic reticulum oxidoreductase 1 alpha)
- KIF18B (kinesin family member 18B)
- AKAP12 (A-kinase anchoring protein 12)
- ENO1 (enolase 1)
- NHSL1 (NHS like 1)
- YBX1 (Y-box binding protein 1)
- RPS6 (ribosomal protein S6)
- YAP1 (Yes1 associated transcriptional regulator)
- PFN1 (profilin 1)
- DNAJC5 (DnaJ heat shock protein family (Hsp40) member C5)
- PDGFC (platelet derived growth factor C)
- WDPCP (WD repeat containing planar cell polarity effector)
- EEF1G (eukaryotic translation elongation factor 1 gamma)
- PRELID2 (PRELI domain containing 2)
- TRA2B (transformer 2 beta homolog)
- WWOX (WW domain containing oxidoreductase)
- DST (dystonin)
- ARRDC3 (arrestin domain containing 3)
- RPS21 (ribosomal protein S21)
- HDGF (heparin binding growth factor)
- DIAPH3 (diaphanous related formin 3)
- RPS19 (ribosomal protein S19)
- ECT2 (epithelial cell transforming 2)
- HSPA8 (heat shock protein family A (Hsp70) member 8)
- TPM3 (tropomyosin 3)
- LDHA (lactate dehydrogenase A)
- TPX2 (TPX2 microtubule nucleation factor)
- LDHB (lactate dehydrogenase B)
- VPS72 (vacuolar protein sorting 72 homolog)
- DNMT1 (DNA methyltransferase 1)
- INCENP (inner centromere protein)
- LRMDA (leucine rich melanocyte differentiation associated)
- FAT1 (FAT atypical cadherin 1)
- PTGES3 (prostaglandin E synthase 3)
- RBM25 (RNA binding motif protein 25)
- HNRNPA1 (heterogeneous nuclear ribonucleoprotein A1)
- MIS18BP1 (MIS18 binding protein 1)
- SMC1A (structural maintenance of chromosomes 1A)
- RACGAP1 (Rac GTPase activating protein 1)
- HLA-A (major histocompatibility complex, class I, A)
- S100A10 (S100 calcium binding protein A10)
- PRDX1 (peroxiredoxin 1)
- BNIP3L (BCL2 interacting protein 3 like)
- TUBA1B (tubulin alpha 1b)
- RPS3 (ribosomal protein S3)
- FUS (FUS DNA/RNA binding protein)
- PABPN1 (poly(A) binding protein nuclear 1)
- MATR3 (matrin 3)
- IMMP2L (inner mitochondrial membrane peptidase subunit 2)
- EIF3A (eukaryotic translation initiation factor 3 subunit A)
- KRT18 (keratin 18)
- TPM4 (tropomyosin 4)
- NDC80 (NDC80 kinetochore complex component)
- PCDH9 (protocadherin 9)
- TCOF1 (treacle ribosome biogenesis factor 1)
- TPT1 (tumor protein, translationally-controlled 1)
- SYNCRIP (synaptotagmin binding cytoplasmic RNA interacting protein)
- RAD51B (RAD51 paralog B)
- KIF4A (kinesin family member 4A)
- TUBA1C (tubulin alpha 1c)
- PMEPA1 (prostate transmembrane protein, androgen induced 1)
- POLA1 (DNA polymerase alpha 1, catalytic subunit)
- RPS26 (ribosomal protein S26)
- EPHA6 (EPH receptor A6)
- SRRM2 (serine/arginine repetitive matrix 2)
- PSMA7 (proteasome 20S subunit alpha 7)
- PSMD14 (proteasome 26S subunit, non-ATPase 14)
- PA2G4 (proliferation-associated 2G4)
- RPS4X (ribosomal protein S4 X-linked)
- TMEM41B (transmembrane protein 41B)
- BNIP3 (BCL2 interacting protein 3)
- STMN1 (stathmin 1)
- MYH9 (myosin heavy chain 9)
- SFPQ (splicing factor proline and glutamine rich)
- CBX3 (chromobox 3)
- DLGAP5 (DLG associated protein 5)
- UNC13A (unc-13 homolog A)
- FTH1 (ferritin heavy chain 1)
- CKAP5 (cytoskeleton associated protein 5)
- SPAG5 (sperm associated antigen 5)
- RPS8 (ribosomal protein S8)
- ABCF1 (ATP binding cassette subfamily F member 1)

Decreased expression (100):
- SEMA3A (semaphorin 3A)
- MMP12 (matrix metallopeptidase 12)
- STARD4 (StAR related lipid transfer domain containing 4)
- SLC2A3 (solute carrier family 2 member 3)
- SLC38A2 (solute carrier family 38 member 2)
- ZBTB20 (zinc finger and BTB domain containing 20)
- DPYD (dihydropyrimidine dehydrogenase)
- TXNRD1 (thioredoxin reductase 1)
- HSPA5 (heat shock protein family A (Hsp70) member 5)
- PCDH7 (protocadherin 7)
- CELF2 (CUGBP Elav-like family member 2)
- NFAT5 (nuclear factor of activated T cells 5)
- PDE4D (phosphodiesterase 4D)
- EXOC6B (exocyst complex component 6B)
- VIM (vimentin)
- CLDN1 (claudin 1)
- AREG (amphiregulin)
- EIF4A2 (eukaryotic translation initiation factor 4A2)
- ZNF804A (zinc finger protein 804A)
- FTL (ferritin light chain)
- ERBB4 (erb-b2 receptor tyrosine kinase 4)
- HSP90B1 (heat shock protein 90 beta family member 1)
- ZSWIM6 (zinc finger SWIM-type containing 6)
- ADGRG6 (adhesion G protein-coupled receptor G6)
- FBXO11 (F-box protein 11)
- TSC22D2 (TSC22 domain family member 2)
- TEAD1 (TEA domain transcription factor 1)
- ERRFI1 (ERBB receptor feedback inhibitor 1)
- GAPDH (glyceraldehyde-3-phosphate dehydrogenase)
- NIPBL (NIPBL cohesin loading factor)
- RPS2 (ribosomal protein S2)
- NABP1 (nucleic acid binding protein 1)
- CXADR (CXADR cell adhesion molecule)
- USP34 (ubiquitin specific peptidase 34)
- HMGA2 (high mobility group AT-hook 2)
- ZFAND3 (zinc finger AN1-type containing 3)
- AHNAK (AHNAK nucleoprotein)
- MDM2 (MDM2 proto-oncogene)
- RAB1A (RAB1A, member RAS oncogene family)
- RASAL2 (RAS protein activator like 2)
- RAB10 (RAB10, member RAS oncogene family)
- DLC1 (DLC1 Rho GTPase activating protein)
- FXR1 (FMR1 autosomal homolog 1)
- DCBLD2 (discoidin, CUB and LCCL domain containing 2)
- EIF1 (eukaryotic translation initiation factor 1)
- SLC7A11 (solute carrier family 7 member 11)
- SPAG9 (sperm associated antigen 9)
- RNF13 (ring finger protein 13)
- ANKHD1 (ankyrin repeat and KH domain containing 1)
- SEMA3C (semaphorin 3C)
- CLTC (clathrin heavy chain)
- CTNNA1 (catenin alpha 1)
- AFF4 (ALF transcription elongation factor 4)
- BIRC3 (baculoviral IAP repeat containing 3)
- TMEM131 (transmembrane protein 131)
- CARD16 (caspase recruitment domain family member 16)
- SNCA (synuclein alpha)
- FBXL20 (F-box and leucine rich repeat protein 20)
- ELP4 (elongator acetyltransferase complex subunit 4)
- LMO7 (LIM domain 7)
- CCND1 (cyclin D1)
- CAMKMT (calmodulin-lysine N-methyltransferase)
- WASF2 (WASP family member 2)
- IL6ST (interleukin 6 cytokine family signal transducer)
- ERBIN (erbb2 interacting protein)
- ZNF638 (zinc finger protein 638)
- LRBA (LPS responsive beige-like anchor protein)
- NPM1 (nucleophosmin 1)
- BCHE (butyrylcholinesterase)
- BIRC6 (baculoviral IAP repeat containing 6)
- ARB2A (ARB2 cotranscriptional regulator A)
- LRRTM4 (leucine rich repeat transmembrane neuronal 4)
- NCOR1 (nuclear receptor corepressor 1)
- EDN1 (endothelin 1)
- NF1 (neurofibromin 1)
- VDAC1 (voltage dependent anion channel 1)
- BCAS3 (BCAS3 microtubule associated cell migration factor)
- PDCD10 (programmed cell death 10)
- TAF1D (TATA-box binding protein associated factor, RNA polymerase I subunit D)
- SMURF2 (SMAD specific E3 ubiquitin protein ligase 2)
- NUFIP2 (nuclear FMR1 interacting protein 2)
- XPO1 (exportin 1)
- RALGAPA1 (Ral GTPase activating protein catalytic subunit alpha 1)
- CANX (calnexin)
- DKK1 (dickkopf Wnt signaling pathway inhibitor 1)
- RABGAP1L (RAB GTPase activating protein 1 like)
- UAP1 (UDP-N-acetylglucosamine pyrophosphorylase 1)
- VPS8 (VPS8 subunit of CORVET complex)
- SEC22A (SEC22 homolog A, vesicle trafficking protein)
- LRPPRC (leucine rich pentatricopeptide repeat containing)
- BIRC2 (baculoviral IAP repeat containing 2)
- CPNE1 (copine 1)
- ACTR2 (actin related protein 2)
- SEC62 (SEC62 preprotein translocation factor)
- RAD21 (RAD21 cohesin complex component)
- LMAN1 (lectin, mannose binding 1)
- USP15 (ubiquitin specific peptidase 15)
- BRAF (B-Raf proto-oncogene, serine/threonine kinase)
- EGFR (epidermal growth factor receptor)
- RTN3 (reticulon 3)
